Set: LPAR1 knockdown 96h PC3
Species: Homo sapiens
Database: Enrichr library L1000 Kinase and GPCR Perturbations
Set type: genes differentially expressed after knockdown, knockout, mutation or overexpression of the named gene
Resource: https://clue.io/

Up-regulated or higher (300):
A4GALT, AAK1, ABCC5, ABCD1, ACTL6B, ADAM18, ADCY9, ADCYAP1R1, AGER, AHDC1, ALPL, ANGPT4, ANK3, ANKRD55, AOC4P, AOPEP, AP1G2, ARMC7, ARSF, ASMT, ATG16L1, ATG5, ATP11A, ATXN7, BAIAP2,
BMPR2, BRD7P3, BRF1, BRME1, C22orf31, C8orf44, CARS2, CASP2, CASZ1, CBLB, CCDC40, CCNG2, CDH5, CDH7, CDK20, CDK3, CDK5RAP3, CDKAL1, CDKN2D, CDR1, CEACAM3, CEMP1, CEP131, CHD9, CLEC1B,
CNOT8, CNPY3, CNTNAP3B, CORO2B, CPNE1, CREB1, CRLF1, CRTC1, CRYGC, CSNK1E, CUL7, CXCL6, CXCR2, CYRIB, DAXX, DCAF13, DCAF4, DCUN1D2, DDIT4, DDR1-DT, DDX51, DDX52, DSTN, DYNC2I1, ECHDC2,
EFNA4, EIF1, ELOA2, EPN2, EPS15L1, ERBB2, ERC2-IT1, FAF2, FARS2, FBP1, FBXO46, FBXW4P1, FCHO1, FEZF2, FOS, FOXL1, FRMD4B, FRMPD4, FUT9, FUZ, GATA2, GDF11, GFI1B, GFRA1, GJA8,
GNAZ, GNL3LP1, GP1BB, GP9, GPR4, GRIK5, GRK6, H2BC10, H2BC14, H2BC3, H4C8, HAGH, HAPLN1, HAUS2, HCN4, HES1, HES2, HHIPL2, HLCS, HOXA7, HPS1, ID2B, IDUA, IKZF1, IL18RAP,
INO80D, IST1, JPH2, KCNA1, KCNQ3, KDM6B, KIAA0408, KIF3B, KIR2DL1, KLHDC3, KSR1, LBX1, LDAH, LOC100131532, LOC100131825, LOC100272216, LOC399491, LOC647070, LOC730227, LOC92249, LPAR4, LRRFIP1, MAFK, MAGEA8, MAML3,
MAP3K11, MAP3K3, MAPK14, MARCHF5, MBTD1, MGRN1, MINK1, MKRN3, MLL4, MMADHC, MPRIP, MST1, MTSS2, MVP, MYL9, MYO1C, MZF1, MZT2B, N4BP2L2-IT2, NACA4P, NALF2, NBR2, NDRG1, NET1, NGLY1,
NNAT, NOTCH1, NOX3, NPC1L1, NSD3, NT5C, OPN3, OR2B6, OR6A2, ORMDL2, OSBPL10, PDCD6, PDE1B, PDGFB, PDX1, PDYN, PHAF1, PHF20L1, PIN1P1, PKM, PKN2, PLK2, PNRC1, PPBPP2, PPP1R2C,
PPP2R5D, PRAMEF12, PRKAA1, PRO2964, PRSS8, PTMA, PTMS, PTPN21, RAB6B, RAP1GAP, RARB, RARS2, RBBP9, RCN3, RCVRN, REPS1, RFX1, RGS7, RIPPLY3, RPGR, RPL13, RPL15, RPL35A, RPL7, RPS16,
RPS21, RPS25, RPS8, RREB1, RUFY2, RUNX1-IT1, RYBP, S100A5, SACK1E, SAXO6, SCN11A, SCN7A, SCTR, SEC22A, SEMA4A, SERINC3, SERPINA7, SEZ6L2, SIAH1, SIX2, SNAI1, SNRNP200, SOX9, SP4, SPATA1,
SPTLC2, SRD5A3, STAG3L1, SUMO2, SYTL2, TAF2, TAOK1, TAS2R7, TASL, TAX1BP1, TCP10L, TEDAR, TENT5A, TFF2, TMEM164, TMEM8B, TNFRSF10C, TNFSF12, TNK1, TNS2, TRPV1, TTLL5, TUBA1A, TUBGCP2, TYROBP,
UBA2, USP27X, UTY, VANGL1, VAX2, WDR25, WRAP53, ZFAND3, ZFAND6, ZFTRAF1, ZMYM2, ZMYM3, ZNF12, ZNF16, ZNF160, ZNF204P, ZNF280B, ZNF335, ZNF529, ZNF629, ZNF76, ZNF768, ZNF821, ZXDC, ZZEF1

Down-regulated or lower (300):
ABCF3 ACP2 ADCY1 ADCY10 AGO2 AKAP6 AMELY ANGPTL3 ANKRD12 ANKRD26 AP1AR ARHGAP5 ARHGEF10L ARL1 ARPIN ASB4 ASIC2 AVL9 B3GAT1 BAIAP2L2 BLZF1 BMPR1B BORA C1orf21 C2CD2L
C5AR2 CACNG2 CAMK4 CARS1 CBY1 CCDC134 CCDC33 CCDC86 CCL22 CCSER2 CD36 CELF3 CETN1 CHD4 CHRNE CLN3 CMA1 CNNM2 COL9A3 COLEC10 COMMD8 COMT CPED1 CPSF6 CSTF1
CSTF2T CTNND2 CTRL CUZD1 CYLC1 CYP2A7P1 CYP3A7 DBF4 DCT DDX19A DEFB126 DENND4A DEPDC5 DHDDS DHX29 DHX30 DLGAP2 DLX2 DONSON DTWD1 ECE2 EDAR EDEM3 EEF1E1 EFCAB14
EGR4 EIF2B3 EPB41L3 EPB41L4A ERAP1 ERP44 EXOSC2 FAM174B FAM186A FGA FGL1 FTSJ3 FZR1 GABRA6 GCN1 GDAP1L1 GEMIN4 GFM1 GJD2 GMPPB GOLGA4 GPC5 GPN2 GPR107 GRIN2B
GSN-AS1 HIRIP3 HNRNPA1 HOOK1 HTRA2 HYOU1 IFNB1 IGHG1 IGHV5-78 IL12B INF2 ITIH5 IVD KARS1 KIF20B KNG1 KRT83 KRTAP2-4 LEF1 LGI2 LOC100130331 LOC100506469 LOC81691 LUC7L3 LUZP4
MAK16 MAN1A2 MAP1A MAPKAPK5 MCM2 MCM9 MED21 METTL5 MGAT4C MIEF1 MITF MMP20 MOS MRPL40 MRPS16 MRPS18C MRPS2 MS4A5 MSH6 MTO1 MTSS1 MYO19 MYT1L NAA11 NCLN
NFE2L2 NFKBIB NOL12 NOP2 NOP56 NPY4R NUDT7 NUDT9 NXT1 OPA3 OPRM1 OR2S2 OR2W1 OSBPL11 PCBD1 PCDHA10 PFKFB1 PFKFB2 PGRMC1 PHLPP2 PICALM PLA1A PLEKHA2 PMPCA PNLIP
PNLIPRP1 POLR3B POU3F2 PPARGC1A PPFIA1 PPP2R5A PPY PRKACG PRO2012 PSMD2 PSME3IP1 PTENP1 PTGER3 PTPRJ RAB3GAP2 RAD51 RANBP1 RANBP3 RASA3 RETSAT RFC2 RGS6 RHBDD3 RHPN1-AS1 RINT1
RIOX1 RIPK2 RNF138 RPAIN RPL13A RPL18 RPL39 RPL39L RPL7A RPL9 RPP14 RPS15 RPS3A RPS6 RRH RSL24D1 RTCB RUNX1T1 S1PR2 SAGE1 SAMSN1 SERINC5 SF3A1 SF3A3 SFRP1
SGCB SH3BP2 SH3TC2 SHOX SIGLEC8 SIK2 SIRPB1 SLC13A2 SLC16A10 SLC20A2 SLC24A2 SLC25A22 SLC2A4 SLC38A7 SLC4A8 SLC6A2 SLCO5A1 SMIM8 SNAP25 SNAPC4 SNRPA1 SNX4 SOCS1 SOCS2 SPINT3
SPOUT1 SPTAN1 SQSTM1 SRD5A2 ST3GAL2 STAB1 STAMBPL1 STUM STX2 SURF2 SV2B SYCP1 TAF1C TAPBPL TEDC2 TERF2 TEX13B TEX30 TFCP2 THAP12 TIMM17A TNPO2 TOPBP1 TPSD1 TRAC
TRBC1 TRIM14 TRIP11 TRMT1 TRPA1 TSC1 TTC4 TTLL4 TYRP1 UBAC1 UBE2I UBR7 UCHL5 URB1 URB2 UTP18 WASHC5 WDR4 YIPF5 YME1L1 ZFYVE16 ZIM2 ZMYM6 ZNF780B ZW10
